Organism: Homo sapiens
Source: CM4AI KOLF21J CRISPRi Gene Perturbation Atlas, Harmonizome

Up-regulated genes (205):
ABRA, ACTR1A, ADAM18, ADAMTSL5, ADGRA1, AGMAT, AHNAK, AK1, ALDOB, ANKRD2, ANKRD34A, ANKRD54, ANXA3, APOL3, ARHGAP21, ASB15, ASB4, ASPA, AXDND1, BANF2, BATF, C11orf42, C11orf87, C1QTNF9B, C3orf22,
CABP4, CABP5, CCDC38, CCDC85B, CD38, CEACAM20, CELA1, CENPB, CLK2, CMPK2, COL20A1, COL8A2, COLEC10, CRB1, CRH, CRYBG1, CSAG3, DBX2, DCLK1, DEPP1, DMRT2, DNAJC5B, DQX1, DYNLRB2, EFCAB3,
ELFN2, EMP1, EPX, ERAP2, EVPL, EXOC1L, FAM186B, FCN3, FETUB, FGR, FLRT3, FOXD1, FYB1, GALR2, GCM2, GCSAM, GFRAL, GLOD5, GLUD2, GOLGA8T, GPD1, GPR150, GPR75, GXYLT2, H2BW2,
HAL, HAS1, HIC2, HNRNPA1L3, HOATZ, HTR3B, HTRA4, IL26, IMPG1, INPP5K, KCNK4, KCNQ3, KLHDC9, KLHL41, KRT36, LAMTOR1, LCTL, LGALS4, LILRA6, LILRB3, LMNTD2, LOC124901872, LORICRIN, LPA, LRRC43,
LRRC46, LRRC70, LRRD1, LRTM2, LRTM3, LY6G5C, MAGEB2, MOS, MS4A12, MSX2, MUSK, MYL10, MYL12A, NAT9, NFAM1, NGB, NKX3-1, NLRP3, NPAS4, NPFFR1, NRROS, OC90, OLIG3, OR13C3, OR2A12,
OR56A3, ORM2, OTC, P2RY4, PBOV1, PCDH7, PCDHA7, PCED1A, PDZRN4, PEBP1, PECAM1, PF4V1, PHF24, PITPNM1, PLA2G5, PLGLB2, PNRC2, POF1B, POLDIP3, PPID, PSMA8, PTPRC, RAB27B, RAD51C, RASGEF1A,
ROBO4, RPF2, SCNN1A, SEL1L2, SEPTIN12, SERPINB11, SERPINC1, SERTM2, SESN1, SH2D7, SH3TC1, SHISA8, SLC13A2, SLC17A8, SLC22A8, SLC25A2, SLC25A41, SLC36A3, SLC45A4, SLC6A13, SLC6A20, SLC9C2, SPACA9, SPOCK2, ST6GALNAC1,
STON2, SUN3, SUSD4, SYNDIG1L, TAS2R46, TBXT, TFEC, TFPT, TLR5, TLR8, TMA7B, TMEM191B, TMEM45B, TNPO2, TPPP2, TRIM67, TRPM5, TYR, UBLCP1, UBXN2B, UGT2B7, UNC79, USP50, WASHC2C, WNT16,
XBP1, YIPF7, ZBBX, ZNF479, ZNF700

Silenced gene: ZNF146
